Organism: Homo sapiens
Source: Enrichr library LINCS L1000 Chem Pert
Set type: genes differentially expressed after treatment with a drug or compound
Resource: https://clue.io/

Up-regulated or higher (34):
- ACTB (actin beta)
- AGRN (agrin)
- APEH (acylaminoacyl-peptide hydrolase)
- ARPP19 (cAMP regulated phosphoprotein 19)
- ASS1 (argininosuccinate synthase 1)
- ATP2A3 (ATPase sarcoplasmic/endoplasmic reticulum Ca2+ transporting 3)
- ATP6V1E1 (ATPase H+ transporting V1 subunit E1)
- BABAM2 (BRISC and BRCA1 A complex member 2)
- BNC2 (basonuclin zinc finger protein 2)
- CASKIN2 (CASK interacting protein 2)
- CIB2 (calcium and integrin binding family member 2)
- COPS8 (COP9 signalosome subunit 8)
- CROCC (ciliary rootlet coiled-coil, rootletin)
- CSNK1A1 (casein kinase 1 alpha 1)
- CYB5B (cytochrome b5 type B)
- DEPDC1 (DEP domain containing 1)
- DPY19L4 (dpy-19 like 4)
- DR1 (down-regulator of transcription 1)
- EHMT1 (euchromatic histone lysine methyltransferase 1)
- EIF2B3 (eukaryotic translation initiation factor 2B subunit gamma)
- ERAP1 (endoplasmic reticulum aminopeptidase 1)
- FAM135A (family with sequence similarity 135 member A)
- FOXO3 (forkhead box O3)
- FXYD5 (FXYD domain containing ion transport regulator 5)
- HADH (hydroxyacyl-CoA dehydrogenase)
- HADHB (hydroxyacyl-CoA dehydrogenase trifunctional multienzyme complex subunit beta)
- IFNA2 (interferon alpha 2)
- MFSD1 (major facilitator superfamily domain containing 1)
- POLE2 (DNA polymerase epsilon 2, accessory subunit)
- PTPN6 (protein tyrosine phosphatase non-receptor type 6)
- SLC38A7 (solute carrier family 38 member 7)
- TIMCC (TIM double twin CX3C motif chaperone)
- TLR4 (toll like receptor 4)
- WDR26 (WD repeat domain 26)

Down-regulated or lower (65):
- ARIH1 (ariadne RBR E3 ubiquitin protein ligase 1)
- BMP10 (bone morphogenetic protein 10)
- CMPK1 (cytidine/uridine monophosphate kinase 1)
- INO80B (INO80 complex subunit B)
- MIA2 (MIA SH3 domain ER export factor 2)
- COPS8 (COP9 signalosome subunit 8)
- PRR16 (proline rich 16)
- CLU (clusterin)
- IL27RA (interleukin 27 receptor subunit alpha)
- L1CAM (L1 cell adhesion molecule)
- EPOR (erythropoietin receptor)
- LAMB4 (laminin subunit beta 4)
- NOS3 (nitric oxide synthase 3)
- NR0B2 (nuclear receptor subfamily 0 group B member 2)
- ATP2B1 (ATPase plasma membrane Ca2+ transporting 1)
- CLDN15 (claudin 15)
- ARID4B (AT-rich interaction domain 4B)
- IL16 (interleukin 16)
- TANC2 (tetratricopeptide repeat, ankyrin repeat and coiled-coil containing 2)
- DMWD (DM1 locus, WD repeat containing)
- ALPG (alkaline phosphatase, germ cell)
- IPO7 (importin 7)
- CPNE3 (copine 3)
- TMT1A (thiol methyltransferase 1A)
- NR3C1 (nuclear receptor subfamily 3 group C member 1)
- MTMR8 (myotubularin related protein 8)
- ERVMER34-1 (endogenous retrovirus group MER34 member 1, envelope)
- OPRM1 (opioid receptor mu 1)
- CYP51A1 (cytochrome P450 family 51 subfamily A member 1)
- PGAM1 (phosphoglycerate mutase 1)
- MARS1 (methionyl-tRNA synthetase 1)
- QTGAL (queuosine-tRNA galactosyltransferase)
- PPP2R5C (protein phosphatase 2 regulatory subunit B'gamma)
- LSM6 (LSM6 homolog, U6 small nuclear RNA and mRNA degradation associated)
- KDM6A (lysine demethylase 6A)
- ENSA (endosulfine alpha)
- FGA (fibrinogen alpha chain)
- MAPK9 (mitogen-activated protein kinase 9)
- JADE2 (jade family PHD finger 2)
- RREB1 (ras responsive element binding protein 1)
- CYLD (CYLD lysine 63 deubiquitinase)
- TRPM3 (transient receptor potential cation channel subfamily M member 3)
- CEP68 (centrosomal protein 68)
- TLR5 (toll like receptor 5)
- HTR2C (5-hydroxytryptamine receptor 2C)
- MLEC (malectin)
- HTR3A (5-hydroxytryptamine receptor 3A)
- MTCL1 (microtubule crosslinking factor 1)
- HNRNPF (heterogeneous nuclear ribonucleoprotein F)
- SLC26A1 (solute carrier family 26 member 1)
- WASHC3 (WASH complex subunit 3)
- CD40 (CD40 molecule)
- GOLT1B (golgi transport 1B)
- GJB3 (gap junction protein beta 3)
- TALDO1 (transaldolase 1)
- TXNRD1 (thioredoxin reductase 1)
- CMAS (cytidine monophosphate N-acetylneuraminic acid synthetase)
- IPO9 (importin 9)
- PMVK (phosphomevalonate kinase)
- GNG5 (G protein subunit gamma 5)
- NR0B1 (nuclear receptor subfamily 0 group B member 1)
- SLC14A2 (solute carrier family 14 member 2)
- PIP4K2A (phosphatidylinositol-5-phosphate 4-kinase type 2 alpha)
- DDX31 (DEAD-box helicase 31)
- ADD3 (adducin 3)

Gene list: CPD001 MCF7 6H-sulfacetamide sodic hydrate-10.0
